# Parkinson Risk Midbrain Neuronal GSE109706 1

Organism: Homo sapiens
Source: Enrichr library RNAseq Automatic GEO Signatures Human
Set type: genes differentially expressed between conditions of a GEO RNA-seq study

Up-regulated or higher (250):
AFF3 AGAP1 AGAP2 AGPAT3 AGRN AKAP6 ALCAM ANK1 APC2 APLP1 ARHGEF9 ARMCX3 ASIC1 ATP1B1 ATP6V0A1 B3GAT1 B3GAT2 BSDC1 C14orf132 C1orf21 CACNA1A CACNA1B CACNB3 CADM1 CADM2
CALM1 CASD1 CASP3 CASTOR3P CDC42EP3 CDK5R1 CDKN1C CEP85L CLASP2 CLCN4 CLIP3 CLSTN3 CNST CPT1C CRMP1 CSRNP2 CTNND2 CTTNBP2NL CYFIP2 DAAM1 DCLK2 DCTN1 DGKB DISP2 DNAJC6
DOC2B DOK6 DPF3 DPYSL3 DPYSL4 DRAXIN DTX4 DUSP8 EBF1 EBF2 EBF3 EEIG2 EFNB3 EFR3B ELAPOR2 ELAVL2 ENO2 FAM13C FAM171B FAM219A FAXC FHL1 FNBP1L FNDC5 FSD1L
GABARAPL1 GABRB3 GALNT16 GAP43 GDAP1 GDF11 GDI1 GFRA1 GNG4 GPR161 GPR162 GPR173 GRIK5 GRK5 GRM2 GSE1 HID1 IDS IGFBPL1 IL17RA INA INKA2 JUP KCNIP2 KCTD7
KIDINS220 KIF3C KIF5A KIF5C KIFAP3 KLC1 KLHDC8B KLHL35 L1CAM LHX9 LIN7A LINGO1 LYSMD4 LZTS1 MAB21L1 MAGED4B MAP2 MAPK10 MAPK8 MAPK8IP2 MAPRE2 MAPRE3 MCF2L MEGF9 MGAT3
MLLT11 MMD MRAS MTMR7 MTMR9 MTSS1 MTURN NAGK NAPB NCAM1 NCAM2 NDRG4 NEBL NEFL NEFM NELL2 NEUROD4 NFASC NHLH1 NLGN2 NOL4L NOVA1 NRCAM NREP NRG1
NRXN2 NSG1 NT5C2 OPTN PALM PARP6 PBX1 PBX3 PCDHGA11 PCNX2 PIK3R3 PKIA PLCL2 PLEKHA6 PLPPR1 POU2F2 PRDM8 PYGB RAB31 RAB6A RAB6B RAPGEF6 RASSF2 REEP1 RET
RGL1 RGMB RHOBTB2 RIMS3 RMC1 ROBO2 RPS6KA2 RPS6KL1 RRAGB RTN1 RTN4 RTN4RL1 RUFY2 RUFY3 RUSC2 SAMD14 SCAMP5 SCD5 SCRN1 SDC3 SEMA6D SEPTIN3 SERINC1 SEZ6L2 SGCB
SHROOM2 SLC22A15 SLC44A2 SLC4A8 SLC9A9 SLIT1 SMPD3 SNAP25 SNCG SNN SOBP SOX4 SRCIN1 STK38 STX7 SV2A SYBU SYP SYT1 SYT11 TAGLN3 TBC1D9 THSD7B TIMP2 TLE1
TM7SF2 TMEM121B TMEM163 TMOD2 TMTC2 TNFAIP1 TOM1L2 TP53INP2 TPST1 TRIM36 TSPAN7 TSPYL4 TUBA1A UNC13A VAV2 WDR47 XKR7 YPEL1 ZC2HC1A ZFTA ZFYVE1 ZNF229 ZNF436 ZNF608 ZNF71

Down-regulated or lower (250):
ABCC4 ABCE1 ADK ADSL AEN AK2 AK4 ALDH18A1 ANLN ANP32E ARHGAP11A ARHGAP19 ATAD2 AURKA BARD1 BIRC5 BLM BUB1 C19orf48P CADPS2 CCDC86 CCNA2 CCNB1 CCNB2 CCNF
CDC25B CDCA4 CDCA7 CDCA7L CDCA8 CENPH CENPU CHAF1A CHEK1 CHEK2 CHPT1 CLPTM1L CMBL COL27A1 COL2A1 CRTAP CTDSPL CTNNAL1 CTSC CUL4A CYYR1 DARS2 DBF4 DDIT4 DDX10
DDX21 DEPDC1B DHFR DHODH DKC1 DLGAP5 DNA2 DNAAF5 DPH2 DTL E2F1 EARS2 ECT2 EHD4 EIF4B ENO1 EPB41L2 ERLIN1 ETFDH EXO1 FAM120A FAM78A FANCD2 FANCI FBL
FBXO5 FHOD1 FKBP10 FYCO1 GATM GEMIN5 GGA2 GMPS GNG12 GNL3 GNPNAT1 GPX8 GTSE1 HADH HDAC1 HMGA2 HMGB2 HMMR HSPA9 HSPD1 IARS1 IDH3A IMPDH2 INCENP INTS13
IPO4 IPO5 JPH1 KCTD12 KIF11 KIF20A KIF20B KIF22 KIFC1 KLHL41 LAMA4 LAP3 LDHA LTA4H LTV1 LYAR LYN MAD2L1 MAN1A1 MCCC2 MCM2 MCM3 MCM4 MCM5 MCM6
MCM7 ME2 MELK MFAP4 MIS18BP1 MRPS27 MTHFD1 MTHFD1L MYBBP1A NASP NAT10 NCAPD2 NCAPG NCAPH NEK6 NEMP1 NETO1 NOB1 NOC3L NOP14 NOP56 NOTCH2 NPM1 NPM3 NSUN2
NUCLEOLIN NUP210 NUSAP1 ODC1 ORC1 OSBPL1A PABPC4 PAICS PALS2 PAWR PCSK9 PDP2 PER3 PFAS PGM2 PHKA1 PLD6 PLK1 PM20D2 PNPT1 POLA1 POLR3E PPAT PPIF PPRC1
PRC1 PRDX6 PROM1 PRR11 PTBP1 PTTG1 PUS7 PYGL QKI RASSF3 RAVER2 RCC1 RCL1 RIOX2 RNASEH2B RP5-862P8.2 RPIA RPL22L1 RREB1 RRM1 RRM2 RRP12 RRP1B RRP9 SCARB1
SERBP1 SFXN4 SHMT1 SKP2 SLC25A13 SLC35F2 SLC39A14 SLC39A8 SLC7A2 SMC4 SNX5 SPAG5 SRPK1 ST3GAL4 STK26 SUCLG2 SUSD2 TACC3 TAF4B TBC1D4 TEX15 TGIF2 THBS2 TICRR TIMM10
TMEM123 TMPO TOP2A TPX2 TRIM25 TRIP13 TSR1 TTF2 TTLL4 TXNDC5 TYMS UBE2C UCK2 UCP2 UHRF1 USP28 WDR43 WSCD1 WWC2 WWTR1 XPOT YAP1 YBX3 YES1 ZFP36L2

Study: GSE109706
